# Gene Panc1 Treated Rakicidin GSE112058 1

Organism: Homo sapiens
Source: Enrichr library RNAseq Automatic GEO Signatures Human
Set type: genes differentially expressed between conditions of a GEO RNA-seq study

Up-regulated or higher (250):
GMPPB, LIF, ARHGAP42, ICAM1, HERPUD1, CRELD2, SGK1, LRIF1, DIS3, BMP6, PARD6B, SERP1, IBTK, RAB30, MID1, ATP6V0A1, BCL10, NAV3, DUSP16, GFPT1, AEN, TSC22D2, PRNP, NUCB2, TNFRSF10B,
DUSP5, FILIP1L, SLC25A25, RCAN1, SLC39A14, TSPYL2, IFRD1, WARS1, BCL2A1, MIS12, CLIP2, ZBTB21, KDM6A, EIF2AK3, RNF19B, TRIM5, CREB5, SLC41A2, CPEB4, AHR, SH2D5, MAFK, ZNF622, CDR2, FBXO42,
ARF4, RIT1, GEM, CXCL8, GPAT3, TES, UFM1, KDM7A, JMJD1C, RPS6KA3, STX3, TBC1D22B, CDC6, SYBU, COG3, ERRFI1, DNAJB9, RASGRP3, SH3RF2, MTDH, SESN2, NFKBIB, CRELD1, SMOX, PPP1R15A,
JUN, MTMR4, AFTPH, ARID5B, KLHL21, DNAJC3, ERN1, RASAL2, LATS2, NFIL3, IRS2, MIMS1, ARFIP2, PPIB, SAT1, BIRC3, TBC1D4, PDIA4, TMF1, BACH1, STARD13, RELB, PER2, SGMS2, ATF3,
SLC7A11, SELENOK, ATG13, ZNF143, SMURF2, PIGA, ASNS, SOWAHC, ZBTB43, LARP1B, SEC24D, GADD45B, SEL1L, TRIB3, ANKRD1, CDK7, SLC33A1, PRRC1, NCOA7, RNMT, PI4K2A, OSER1, ARL5B, RRAGC, NRG1,
SIAH2, EIF2A, DUSP1, BTG1, SPAG9, KLF4, WIPI1, FNIP1, GZF1, CAMTA1, TNFAIP2, CSNK1G1, SARS1, ARCN1, OSBP, RND3, ENTPD7, ARHGAP29, SQSTM1, GOT1, HYOU1, PWWP2A, EHD1, HDAC9, CEBPG,
SYDE2, FLCN, TP53BP2, SOD2, DDR2, ALG2, SELENOS, LYSMD3, TMEM39A, SAMD4A, GARS1, DNAJB11, ZNF674, TUFT1, FOXO3, TAF1A, BLZF1, F3, PELI1, NR1D2, EREG, SDF2L1, ZNF804A, DGKD, RLF,
NFXL1, ZSWIM6, ETS1, NOCT, FICD, GADD45A, CHAC1, DERL2, ZNF165, FAM53C, MFHAS1, XBP1, RAB5A, SEC24A, SEC61A1, SYNE1, TMEM214, CREBRF, CLK1, HBP1, TMED7-TICAM2, CLDN1, CEBPB, SPTY2D1, HSP90B1,
TIMM44, NIBAN1, RAPGEF6, BPGM, SEC31A, ABL2, AKAP17A, PALM2AKAP2, PNRC1, TRAF1, SLFN11, MBNL2, CSRNP1, PMAIP1, MANF, CNST, HBEGF, NFKB1, GNL2, SNIP1, DDIT3, SLC38A2, N4BP3, FOXD1, PGM3,
ADNP, ACBD3, SYVN1, CREB3L2, SEC23B, MAFF, RUBCN, SETX, RUSC2, SIRT1, IL33R, PNPLA8, FOSL2, MXD1, JMJD6, ATF4, ADAM17, NCR3LG1, DRC9, GOLGA4, CCN2, PTPRH, CARS1, BCL6, ZBTB10

Down-regulated or lower (250):
ABCC5 ABHD15 ABHD6 ADAMTS15 ADAT2 ADD3 ADGRL2 AL589743.1 ALDOC ANGPTL4 ANKRD36 ANKRD36B ANKRD36C ANP32A ARHGAP11A ARHGEF39 ARHGEF6 ARRB1 ARRDC3 ASPM ATP8B3 ATXN7L3B AURKA B4GAT1 BRI3BP
BTNL9 BUB1 BUB1B C1GALT1C1 C2orf68 C2orf69 CALM3 CAMK2G CAPN12 CCDC14 CCNA2 CCNB2 CCND1 CCNF CD24 CD59 CDAN1 CDC7 CDCA3 CDCA7 CDCA7L CDKN2C CEP295 CEP97 CILK1
CKAP2 CMB9-22P13.1 CMTM4 CSTF2T CUTC CXXC5 DCBLD1 DCLRE1A DEPDC1 DGAT2 DHFR2 DHRS3 DIXDC1 DLGAP5 DPY19L2 DPY19L2P1 DPY19L2P2 DYRK2 ECHDC2 EEF2K EEIG2 EHMT2 EID1 EID2B EME1
ENDOD1 EPB41L4B ERCC6L ESPL1 EVPL F2R FAABTP FAAP100 FAM111B FAM13A FAN1 FANK1 FUS FUT8 FZD4 GEMIN6 HENMT1 HILPDA HJURP HMGB3 HMMR HOXB6 HSPA1A HSPA1B HSPA2
HSPA8 HTR1B ID1 ID2 IER5L IFT70B INHBB IRS1 ITPR1 JRK KANK2 KAT14 KIF11 KIF15 KIF20A KIF23 KLHL14 KNL1 KNOP1 KNSTRN LBR LFNG LHX4 LMNB1 LPCAT1
LPCAT2 LRIG3 LRP5 LRRC20 LRRC8D LYRM7 MANEA MAP3K5 MAPK12 MAT2A MEST MEX3A MMP16 MRPL34 MXI1 NDC80 NEIL3 NEU3 NSUN5P1 NTSR1 P3H4 PAQR4 PCDH18 PCTP PCYOX1
PDE3B PDGFB PHF7 PIF1 PIK3R1 PLAC8 PLCH2 PLCXD1 PMS2 PPFIA4 PRAME PRMT6 PSRC1 PTGR3 PXMP4 PYGL RAB11FIP1P1 RALGDS RANBP6 RBM12B RCCD1 RHOBTB3 RHPN2 RIMBP3 RNF141
RNF207 RP1-152L7.5 RP11-1023L17.1 RP11-313J2.1 RPS12P26 RTKN2 SAC3D1 SACK1D SAMD11 SAMD9 SDC1 SH3PXD2B SKIDA1 SKP2 SLC26A6 SLC35B4 SMAD6 SMAD9 SOX21 SOX4 SPAG5 SPC24 SPC25 ST3GAL2 STAG3L3
STEAP2 STRADB SYNJ2BP TANGO6 TBC1D8 TCAF1 TCEAL1 TGOLN2 TMEM141 TMEM164 TMTC4 TOP2A TRAF5 TRIB2 TRIM59 TRIM6 TRIM66 TTC14 TUBB UACA UBTF UNC119 VANGL1 VWDE XYLT2
ZFP14 ZFP62 ZMYM3 ZMYND8 ZNF100 ZNF107 ZNF117 ZNF30 ZNF302 ZNF33B ZNF397 ZNF43 ZNF514 ZNF546 ZNF573 ZNF589 ZNF665 ZNF680 ZNF681 ZNF724 ZNF737 ZNF772 ZNF780B ZNF826P ZNF891

Study: GSE112058
